Organism: Homo sapiens
Source: Harmonizome dataset LINCS L1000 CMAP Signatures of Differentially Expressed Genes for Small Molecules
Set type: small molecule perturbation
Association: gene-small molecule associations by differential expression of gene following small molecule perturbation
Measurement: gene expression by L1000 assay

Increased expression (48):
- ADIRF (adipogenesis regulatory factor)
- IGHD (immunoglobulin heavy constant delta)
- MEST (mesoderm specific transcript)
- PXDN (peroxidasin)
- HSP90B1 (heat shock protein 90 beta family member 1)
- IGHM (immunoglobulin heavy constant mu)
- IGKC (immunoglobulin kappa constant)
- 1060P11.3
- CAPG (capping actin protein, gelsolin like)
- GSTA1 (glutathione S-transferase alpha 1)
- ASNS (asparagine synthetase (glutamine-hydrolyzing))
- IGKV3-20 (immunoglobulin kappa variable 3-20)
- BEX4 (brain expressed X-linked 4)
- PRUNE2 (prune homolog 2 with BCH domain)
- ARMCX1 (armadillo repeat containing X-linked 1)
- NEFH (neurofilament heavy chain)
- TRIB3 (tribbles pseudokinase 3)
- CA2 (carbonic anhydrase 2)
- XBP1 (X-box binding protein 1)
- DDIT4 (DNA damage inducible transcript 4)
- HERPUD1 (homocysteine inducible ER protein with ubiquitin like domain 1)
- MAGEA3 (MAGE family member A3)
- PPIB (peptidylprolyl isomerase B)
- MSLN (mesothelin)
- HMGCS2 (3-hydroxy-3-methylglutaryl-CoA synthase 2)
- SDF2L1 (stromal cell derived factor 2 like 1)
- HSPA5 (heat shock protein family A (Hsp70) member 5)
- SCNN1A (sodium channel epithelial 1 subunit alpha)
- RPS6KA2 (ribosomal protein S6 kinase A2)
- IGKV4-1 (immunoglobulin kappa variable 4-1)
- IGLJ3 (immunoglobulin lambda joining 3)
- CEMIP (cell migration inducing hyaluronidase 1)
- MSMB (microseminoprotein beta)
- TMSB15A (thymosin beta 15A)
- CD200 (CD200 molecule)
- DNAJB9 (DnaJ heat shock protein family (Hsp40) member B9)
- GLRX (glutaredoxin)
- MAP7 (microtubule associated protein 7)
- FKBP11 (FKBP prolyl isomerase 11)
- HMOX1 (heme oxygenase 1)
- TPD52L1 (TPD52 like 1)
- GDF15 (growth differentiation factor 15)
- PDE4B (phosphodiesterase 4B)
- IGKV1-5 (immunoglobulin kappa variable 1-5)
- HYOU1 (hypoxia up-regulated 1)
- S100P (S100 calcium binding protein P)
- IGLV2-23 (immunoglobulin lambda variable 2-23)
- CHI3L1 (chitinase 3 like 1)

Decreased expression (19):
ABCA1, BCL2A1, BST2, CADM1, CCND1, DCBLD2, EFEMP1, IFI44, IFI44L, IFI6, IFITM1, IL1R1, KDM3A, KLF10, MSH6, PLOD2, ROBO1, TLR4, TPX2

Gene set: BRD-K04695623_-666_A375_6.0_h_10.0_um
